Organism: Mus musculus
Source: Enrichr library HDSigDB Mouse 2021
Set type: gene signatures collected for Huntington's disease research
Resource: https://www.hdinhd.org/

Genes (59):
- Acsm3 (acyl-CoA synthetase medium-chain family member 3)
- Alg10 (ALG10 alpha-1,2-glucosyltransferase)
- Bloc1s5 (biogenesis of lysosomal organelles complex-1, subunit 5, muted)
- C1rl (complement component 1, r subcomponent-like)
- Cacna1b (calcium channel, voltage-dependent, N type, alpha 1B subunit)
- Cdyl (chromodomain protein, Y chromosome-like)
- Col22a1 (collagen, type XXII, alpha 1)
- Col5a3 (collagen, type V, alpha 3)
- Cox6b2 (cytochrome c oxidase subunit 6B2)
- Cyp27a1 (cytochrome P450, family 27, subfamily a, polypeptide 1)
- Dhtkd1 (dehydrogenase E1 and transketolase domain containing 1)
- Dlgap1 (DLG associated protein 1)
- Ehd2 (EH-domain containing 2)
- Enpp5 (ectonucleotide pyrophosphatase/phosphodiesterase 5)
- Fgf11 (fibroblast growth factor 11)
- Gabre (gamma-aminobutyric acid (GABA) A receptor, subunit epsilon)
- Grik2 (glutamate receptor, ionotropic, kainate 2 (beta 2))
- Gxylt2 (glucoside xylosyltransferase 2)
- Helz (helicase with zinc finger domain)
- Herc3 (hect domain and RLD 3)
- Hmx2 (H6 homeobox 2)
- Igfbp2 (insulin-like growth factor binding protein 2)
- Jak3 (Janus kinase 3)
- Kdm5b (lysine demethylase 5B)
- Klhl36 (kelch-like 36)
- Maf (MAF bZIP transcription factor)
- Moxd1 (monooxygenase, DBH-like 1)
- Nanog (Nanog homeobox)
- Nptx1 (neuronal pentraxin 1)
- Nrp2 (neuropilin 2)
- Nudt12 (nudix hydrolase 12)
- Optn (optineurin)
- Pde4c (phosphodiesterase 4C, cAMP specific)
- Phyhip (phytanoyl-CoA hydroxylase interacting protein)
- Pi4k2b (phosphatidylinositol 4-kinase type 2 beta)
- Pik3r5 (phosphoinositide-3-kinase regulatory subunit 5)
- Pitpnm3 (PITPNM family member 3)
- Plcg2 (phospholipase C, gamma 2)
- Pou3f1 (POU domain, class 3, transcription factor 1)
- Ppfia3 (protein tyrosine phosphatase, receptor type, f polypeptide (PTPRF), interacting protein (liprin), alpha 3)
- Prx (periaxin)
- Pygl (liver glycogen phosphorylase)
- Rab3il1 (RAB3A interacting protein (rabin3)-like 1)
- Rad54b (RAD54 homolog B (S. cerevisiae))
- Rgs7 (regulator of G protein signaling 7)
- Rora (RAR-related orphan receptor alpha)
- Rras (RAS oncogene related)
- Shisa2 (shisa family member 2)
- Slc17a7 (solute carrier family 17 (sodium-dependent inorganic phosphate cotransporter), member 7)
- Slc27a1 (solute carrier family 27 (fatty acid transporter), member 1)
- Slc9a7 (solute carrier family 9 (sodium/hydrogen exchanger), member 7)
- Smim24 (small integral membrane protein 24)
- Ssc4d (scavenger receptor cysteine rich family, 4 domains)
- Syn3 (synapsin III)
- Syt7 (synaptotagmin VII)
- Tnni3 (troponin I, cardiac 3)
- Upk1a (uroplakin 1A)
- Zic2 (zinc finger protein of the cerebellum 2)
- Zic5 (zinc finger protein of the cerebellum 5)

Gene list: Genes Up-Regulated In HD Vs Control iPSCs Before Differentiation GSE109534
Study: GSE109534
